Organism: Homo sapiens
Source: KnockTF
Method: differential expression after knockdown or knockout of a transcription factor or cofactor; direction is not given

Most changed genes, in the source's order (500):
DGKH, CYP2C9, RASGRP3, PLGLA, KCTD19, CDKN2B-AS1, NEURL3, KRTAP1-1, RGR, DNAH12, GFAP, ARSF, CYP39A1, PDE2A, MDGA1, MAG, ACMSD, HLA-DOA, C11orf86, SAMD5, CYP2C18, CXXC4, NCKAP5, FAM66C, MRGPRX4,
PAEP, METRNL, BATF3, B3GNT5, HIC1, PCDHA11, CHRDL2, ANKRD55, LGALS7, BHLHE41, NID2, MYLK3, HRG, NKX3-2, WIPF1, HBA1, UPP2, CRISPLD2, NHERF4, ARHGEF4, ARL11, SKAP1, PPP1R1A, TLR4, NTN5,
SLC16A12, NRIP3, WNT7B, FAM95B1, XIST, PLCH2, PRODH, FUT2, H2AC18, AQP3, CACNA1H, HES5, GNAT2, SLC1A3, ALPK3, MSI1, SRPK3, AQP10, PDIA2, CPLX1, FAM47E, CYP4F22, TIE1, TRIM17, ODAD1,
RNF17, PDZD2, IL15RA, NAP1L2, MUC20, ADAM8, AQP8, DLGAP3, NPAS1, FIBCD1, SASH3, H1-4, SLC6A16, LAMA2, ANKRD44, AKR1C4, ITGAX, MYH15, KCNJ3, SOHLH1, B3GNT8, CHADL, SH2D3A, RCL1, DNAH10,
TRIM54, CYP17A1, CNTD1, DPYSL3, NSD1, RGS11, PHEX, APC2, MAF, EFCAB10, SLCO1B1, RBP2, CCDC73, RAMP1, SH2D5, ZFR2, LEMD1, ADAM2, HSD17B13, PRR7, OASL, KRT20, TNNT2, CD274, H2AC15,
ATRNL1, GLI1, HIVEP3, HECW2, FSIP1, BMP6, HDX, YPEL4, RAB40A, CLRN3, SCN5A, SFMBT2, LOXL1, BAAT, PI3, H4C8, TNFSF13B, LGALS4, PAQR5, SMPD3, CNTN1, CAV1, PIWIL2, COL10A1, IHH,
SPDYC, JSRP1, BEST1, PDLIM4, KLHDC7B, RAD9B, DMC1, FAM186B, KLRC2, SPINT1, HLA-DPA1, PLA1A, PTPRD, ROBO3, EXD1, B3GNT4, NRXN2, NRG1, FOXD1, CHRNA10, F9, ADH1A, NR5A2, MIA, H1-2,
SRPX, P2RX1, FAM194C, CHP2, AQP12B, IGFN1, LRFN4, HTR1D, UNC5B, RRAD, TDH, KRTAP5-8, FAM174C, SEC14L4, CCNB3, TANC2, GPR173, ISM1, MDFIC, PRSS30P, HCN2, MCF2, RSPH10B, PRICKLE2, TNF,
AKAP12, TRPM2, UGT1A6, UGT2B28, PILRA, SLC37A1, IL2RG, LIME1, OCA2, SATB1, NKX2-5, CNGA1, LOC613038, ISG15, MOV10L1, SYS1-DBNDD2, RAB3IL1, SULT1E1, CNGB1, EID3, CDKN2B, FAM182A, TMEM121, NOS3, IL17B,
SHD, PDZK1IP1, ARRDC4, THSD7A, CAMK2B, MAP7, ABCA12, CAPN5, SCAND1, PRKAR2B, ABCA9, BBLN, ATP4A, AGR2, IL23A, ACHE, TG, TRPV3, NAALADL2, EGR2, H2BC5, ITGAM, SERPINB8, TSSK6, MT1G,
FOXP3, DKK3, CATSPERG, IL2RB, RHOV, SLCO5A1, ABHD1, GRIK4, SLC25A34, MATN1, ADAMTS9, MST1R, PDILT, TPPP, SLIT3, SLC22A25, CYRIA, PCDHA8, C19orf38, FBLN5, C1orf105, SGMS2, FAM81A, S100A9, EMID1,
SPINK4, CYP3A7, PDE6B, SHBG, TYMP, TSHZ2, ENKUR, NUDT14, KRT39, LAMC3, SLC26A4, PKIB, FURIN, NECAB2, CD33, CCDC157, DUSP5, RAPGEF3, B4GALNT2, MRPL30, MYO15A, C19orf33, BACH2, NR4A3, NEK5,
ANGPTL3, KPNA7, FBXO39, CCDC70, FHAD1, CCDC148, VGLL3, MEF2B, PLA2G2A, CFAP263, PAK6, KCNK13, HKDC1, DNAI3, NHLH1, LINC02880, SNAI3, APOD, C2CD4A, ITGBL1, TCF24, GPC1, SCGB2A2, TRIM40, TNXB,
CRB3, BCHE, IL11, GSTA2, MAP2, MAML3, WNT11, BSPRY, ZDHHC1, CTNNA2, ST6GALNAC2, IPCEF1, NOX3, GSTM1, OTOA, FSIP2, SYT15, RTL1, GOLGA8IP, LCE1E, H2BC18, CTSE, TMEM150B, CACNB3, ARHGDIG,
FPGT-TNNI3K, PRAP1, UCA1, DNMT3L, PVT1, HSPB6, HPGD, CIDEC, ABCA10, CES1P1, SOX8, LBP, CDHR4, PCDHGB5, ELFN1, ADORA2A, CFAP96, LRRC56, CYP26B1, COLEC12, SIGIRR, GGT6, PLA2G4C, LEFTY2, SLIT2,
COL13A1, GRIN2C, CIMAP1D, SIGLEC14, H4C11, TRANK1, MMP20, MB, RASGEF1A, SNAI2, CCDC38, RANBP3L, SLC12A8, SLC25A47, PPFIA4, RUNDC3B, OR52N4, MTMR11, TNFRSF1B, MEF2C, ACTR3C, FFAR2, ATP8A2, MYH11, DSG1,
COL4A2, ASB16, FOXD4, PKHD1, AGBL4, ECT2L, PCDHGA5, CEACAM20, CYP3A5, DUSP15, TMEM151A, KRTDAP, ADAMTSL5, ZCWPW2, DAGLA, IL20RB, SAP25, STBD1, GARIN2, ST8SIA5, ALDH3A1, ENTPD1, CILP2, PAG1, TBX10,
RGPD5, HES2, NRSN1, ZNF618, TRIM31, CLDN2, MATN3, HMGCS2, WFDC2, GREB1L, TMED7-TICAM2, RNASE13, LGALS7B, IFI44, MMP10, ZBTB7C, BHLHA15, NAP1L3, ALDH16A1, ACRBP, PHKG1, CORIN, DPM3, SCG5, SLC25A48,
DRC3, FLYWCH1, APOBEC3H, TBC1D30, LGI3, RASSF6, DSCAML1, SAMD12, FOXD2, ZNF793, KRTAP5-10, AMN, CKM, MYO15B, SLC17A1, MEX3B, NOSTRIN, LEF1, GP2, TNNI3, FJX1, PPM1J, HTR3B, SPOCD1, TAS2R19,
SLC7A7, MAP3K12, SPDYA, ZNF229, GAS2L1, NME3, DNAI4, CNTNAP3, RNF208, CLUL1, CDH9, TP53AIP1, MYO1F, GNA14, SLC35F3, COL14A1, RFPL4A, DBIL5P, GEM, GPD1, UGT1A1, ASPDH, H19, ECM2, FASLG

Perturbed factor: CIZ1 (DataSet_04_028)
